# LJP006 A375 24H-AZD-7762-10

Organism: Homo sapiens
Source: Enrichr library LINCS L1000 Chem Pert
Set type: genes differentially expressed after treatment with a drug or compound
Resource: https://clue.io/

Up-regulated or higher (80):
- MDM2 (MDM2 proto-oncogene)
- GADD45A (growth arrest and DNA damage inducible alpha)
- DDB2 (damage specific DNA binding protein 2)
- MFAP5 (microfibril associated protein 5)
- BCL6 (BCL6 transcription repressor)
- FOSL2 (FOS like 2, AP-1 transcription factor subunit)
- H2BC5 (H2B clustered histone 5)
- DTNA (dystrobrevin alpha)
- GPR183 (G protein-coupled receptor 183)
- CHI3L1 (chitinase 3 like 1)
- IER5 (immediate early response 5)
- PDCD4 (programmed cell death 4)
- SSPN (sarcospan)
- CELF2 (CUGBP Elav-like family member 2)
- CBLB (Cbl proto-oncogene B)
- RNASE6 (ribonuclease A family member 6)
- CEBPD (CCAAT enhancer binding protein delta)
- ID2 (inhibitor of DNA binding 2)
- FILIP1L (filamin A interacting protein 1 like)
- SCPEP1 (serine carboxypeptidase 1)
- NR4A3 (nuclear receptor subfamily 4 group A member 3)
- NR4A2 (nuclear receptor subfamily 4 group A member 2)
- CPQ (carboxypeptidase Q)
- SULT1A1 (sulfotransferase family 1A member 1)
- SOX4 (SRY-box transcription factor 4)
- RAB29 (RAB29, member RAS oncogene family)
- IFI6 (interferon alpha inducible protein 6)
- NUPR1 (nuclear protein 1, transcriptional regulator)
- PLAGL1 (PLAG1 like zinc finger 1)
- NPIPB3 (nuclear pore complex interacting protein family member B3)
- ASS1 (argininosuccinate synthase 1)
- SOD2 (superoxide dismutase 2)
- BEX1 (brain expressed X-linked 1)
- H2AC6 (H2A clustered histone 6)
- ACKR3 (atypical chemokine receptor 3)
- CXCL13 (C-X-C motif chemokine ligand 13)
- SULF1 (sulfatase 1)
- PNRC1 (proline rich nuclear receptor coactivator 1)
- RELB (RELB proto-oncogene, NF-kB subunit)
- C1RL (complement C1r subcomponent like)
- TNFRSF10B (TNF receptor superfamily member 10b)
- PRR7 (proline rich 7, synaptic)
- STON1 (stonin 1)
- LIMK2 (LIM domain kinase 2)
- TRIM22 (tripartite motif containing 22)
- PEG3 (paternally expressed 3)
- MT1E (metallothionein 1E)
- TMT1A (thiol methyltransferase 1A)
- BCL3 (BCL3 transcription coactivator)
- GPRASP1 (G protein-coupled receptor associated sorting protein 1)
- BTG2 (BTG anti-proliferation factor 2)
- NFKBIA (NFKB inhibitor alpha)
- ZMAT3 (zinc finger matrin-type 3)
- HSPB8 (heat shock protein family B (small) member 8)
- RGS1 (regulator of G protein signaling 1)
- FOSB (FosB proto-oncogene, AP-1 transcription factor subunit)
- EPHX1 (epoxide hydrolase 1)
- RSL1D1 (ribosomal L1 domain containing 1)
- HMOX1 (heme oxygenase 1)
- SIDT2 (SID1 transmembrane family member 2)
- DNAJB4 (DnaJ heat shock protein family (Hsp40) member B4)
- ATF3 (activating transcription factor 3)
- HERC6 (HECT and RLD domain containing E3 ubiquitin protein ligase family member 6)
- P4HTM (prolyl 4-hydroxylase, transmembrane)
- SPATA20 (spermatogenesis associated 20)
- TPP1 (tripeptidyl peptidase 1)
- IFRD1 (interferon related developmental regulator 1)
- STK38L (serine/threonine kinase 38 like)
- RPL31 (ribosomal protein L31)
- MXRA5 (matrix remodeling associated 5)
- GPNMB (glycoprotein nmb)
- ALDH2 (aldehyde dehydrogenase 2 family member)
- H2BC12 (H2B clustered histone 12)
- SAT1 (spermidine/spermine N1-acetyltransferase 1)
- ABAT (4-aminobutyrate aminotransferase)
- PLK2 (polo like kinase 2)
- TP53I3 (tumor protein p53 inducible protein 3)
- WHRN (whirlin)
- CDKN1A (cyclin dependent kinase inhibitor 1A)
- FDXR (ferredoxin reductase)

Down-regulated or lower (96):
APOBEC3B, AQP3, ASF1B, ASPM, AURKB, BIRC5, BRCA1, CCNA2, CCND1, CCNF, CDC20, CDC25A, CDC42, CDC6, CDCA4, CDK1, CEACAM6, CENPA, CENPE, CENPF, CENPN, CENPU, CEP55, CKS1B, COL4A2,
COL6A2, DCK, DLGAP5, DTL, DUSP6, ECT2, EZH2, FABP7, FOSL1, GINS1, GINS2, GPRC5A, GTSE1, HJURP, HMGA2, HMGB1, HMGB2, IGF2BP3, ITGA6, KIF11, KIF15, KIF18B, KIF20A, KIF23, KIF4A,
LPAR1, MAD2L1, MALL, MCM10, MCM3, MCM4, MCM5, MELK, MKI67, MYBL2, NCAPG, NES, NET1, NUSAP1, PAICS, PBK, PCLAF, PHLDA1, PPARG, PRC1, RACGAP1, RFC2, RFC3, RNASEH2A, RPA3,
RRM2, SFN, SHCBP1, SMAGP, SPARC, SPC25, STMN1, SUV39H1, TGFBR2, TIAM1, TM4SF1, TMPO, TOP2A, TPX2, TRIP13, TSPAN13, TUBB, TUBB4B, UAP1, VRK1, YKT6
